Set: GSE74251 2 V 3 DECITABINE HUMAN (part 1 of 2)
Species: Homo sapiens
Database: Enrichr library RummaGEO DrugPerturbations 2025
Study: GSE74251
Set type: genes differentially expressed after treatment with a drug or compound
Resource: https://rummageo.com/

Up-regulated or higher (1758):
ZBTB47, C1QBP, BMP1, RRBP1, NPTX2, UBE2L6, COQ9, ACSS1, PFKM, RTTN, GTSE1, SAMHD1, PPP4R4, PPFIBP1, B4GALT6, ANKRD13B, MTUS1, PGAM5, SNORC, PPARA, AGL, CTSB, CYTH3, ABHD10, MST1R,
NDP, CD82, ANKH, NECTIN4, DUSP6, S100A5, CTSZ, RBM19, CREG1, MFSD2A, SH3PXD2A, TRIM35, HMGN3, CUL4A, MAGEA1, EGR2, ENTPD2, RANBP3, CCDC86, LOC102724023, KRT31, PODXL, PSAT1, B3GNT7, CT45A7,
MFSD12, EPS8, HES2, PIAS2, MYO7A, GPAT2, BCAR3, TSPAN33, PCDHGA5, CSTB, FMNL2, ZBED2, RCAN1, PGM2L1, FOS, TES, SNUPN, KLHL2, APOBEC3F, AOAH, SERPINA1, SKAP1, TLL2, EZR, GPR15,
NGEF, LMNA, RANGRF, TTLL12, ZDHHC1, RNF43, MAGEA6, F2R, ZDHHC14, ATP1B3, DMRTB1, STIP1, LIPE, SIGMAR1, DMKN, TMEM201, NLRC5, AADAT, PWP2, CTAG2, CYP2S1, PGAP4, RAB34, NKD1, NFIA,
NUDT4, SH3RF3, LGALSL, MKNK2, DEGS1, NAPG, OSBPL1A, CDCA7L, GPRC5A, XYLB, SUPV3L1, TBX3, GNAT3, CD68, ENC1, HOXB8, UTP6, SHH, CDC42EP2, NKX2-5, KCNB2, TK2, COL8A2, BAHCC1, AKR7A3,
RELB, PROM1, DNAH3, SMARCAD1, C1D, S100A11, MAGEA9B, CLEC2L, MAGEA4, CHCHD10, CTDSPL, ITSN1, NCLN, ZNF518B, ZNRF3, SLC17A9, APBB1IP, LCN2, NRP2, XK, PRKCQ, BEGAIN, CD109, ARHGEF3, IGFL2,
TUB, ZFP42, ECI2, NUP93, RMC1, FKBP10, TBC1D14, HPDL, CLCN7, SEL1L3, UHRF1, DIS3, USP28, MSX2, RPS6KA2, PHLDB1, CAVIN1, MT1X, PPID, RNF144A, PKM, RAI14, XRCC6, SLC35E4, LONP1,
SAP25, PORCN, MAGEA12, LEF1, SPHK1, PLA2G15, GPER1, ADGRE5, MFN2, GTF2IRD1, SSX2, KRI1, H2AB2, FBXO44, GPR180, CPED1, TRMU, TUBB2B, BCL2, PLK3, MAGEA3, PARM1, DOC2B, ZNF532, HEATR3,
SIPA1L3, INAVA, CUL1, NOP56, CDHR3, RIN3, LIPG, NOTCH1, CDPF1, JCAD, SH3BP2, NEB, RASA3, TOP2A, SBF1, SLC12A8, RRP9, DHX34, PTPRU, FAM169A, BSG, DNAJC6, PTCH1, TTC22, PCBD1,
KANK3, KIAA0930, CWC25, CLIP2, CACHD1, GAS1, UBASH3B, TRPM6, EIF2AK4, RTN4R, BIRC3, SLC6A20, SSX1, LMAN1, ITGA7, CARD10, DEF6, PDCD11, PLS3, GPAT4, HDAC4, EXTL2, RANGAP1, HPGD, FNDC3B,
SLC4A3, LYRM1, EIF5B, MAPRE2, ARHGAP45, SECTM1, GLIPR2, NDUFAF4, YKT6, ANXA2, HSPD1, PITX1, GAGE12J, TRIM47, PSMD11, PTPN14, S100A10, STRA6, PFKFB2, GDF11, BUD23, PM20D1, LAMC1, ANTXR2, IL17RE,
FAM3C, ALDH3A1, ZNF426, LRRK1, DGLUCY, HLA-A, STIM1, SERPINB5, RUNX3, SERINC5, PSMG2, STK38L, EPHX4, RASGEF1A, GOLM1, MICAL3, FBXO30, SLC1A1, HOXB4, CASP8, PKN3, GPC4, ARHGEF16, FSCN1, MMP11,
SNX25, SPTAN1, LDHB, SPAM1, ZNF513, FURIN, STARD9, SLC16A3, SMTN, GNA11, PALS2, CROCC, GPC1, ACOT11, IRF6, ZDHHC5, ADORA2B, LMO7, PPP1R16B, ANLN, IFNGR1, DPYSL2, ANO6, OBSCN, URGCP,
TCOF1, STAG3, SLC7A5, ANKRD33B, OGDH, TPM2, SLC35F2, GNAI1, NR5A1, MROH6, MEIOB, TRMT13, TYRO3, LARGE2, GJB2, TMBIM1, CAMKK2, TNIK, PLEK2, MIB2, INPP5D, L3MBTL2, PGAP1, CASP3, AUTS2,
ELFN2, ITPRID2, GAGE13, FYRD1, PIP5K1C, SOCS4, FOXQ1, TAF15, PPP1CC, BOP1, SYCP3, DYNLL1, HSP90B1, NUP188, ITFG1, KITLG, PIDD1, CPOX, GALM, DACT1, SEMA4F, SELENOM, GAD1, KLHDC8A, ZNF556,
MAP2K3, NSG1, CLUH, TNNC1, ARL10, TPRG1, TENT4B, PYGL, SEMA3B, IQGAP2, CEP85, KLF13, RFNG, GADD45A, SOCS6, DGAT2, SLC25A23, SBNO1, PARP12, DNAJA1, CYB5B, PRKAR2B, AGPS, NDUFA9, CCDC71L,
EDIL3, ZNF395, CAMK1D, CDK5R1, CDKN2A, PLAUR, PACC1, CEP152, PDIA4, MYEOV, TRIB2, GGH, YOD1, OVOL1, IGSF9B, LTBP3, RNFT2, H1-0, CXCL16, LY6D, CERK, CENPF, TRABD2A, NCAPD3, TIMP1,
GNL3, HOXB9, CDCA7, SLC43A1, TNS1, ADCY8, ITGB4, ATAD3B, UBE3C, SH2B3, HOXB7, ZFP36L2, RPL22L1, MPRIP, EDAR, TCTA, POLR2C, KRT14, ENO2, NUDC, NANOS2, RPS6KA3, SAT2, GLI2, CBR3,
ERAP2, CDC42BPA, FLG, FOXK1, COL6A3, ZNF844, MYC, LAMB1, SPNS2, DCBLD1, EPHA1, MDFIC, ETV7, NIPAL1, ZNF441, CMTM7, ABCA1, GOLIM4, FAXC, FAM81A, DNAH10, ABCF2-H2BK1, ADRA2B, EPHB2, HOXB3,
HSPA4, PDGFA, CTIF, KLF2, EIF1AX, ZNF462, PEX6, MAP3K20, MLLT1, APCDD1, MTAP, IRF2BP2, CD83, TUBA3D, CSNK1E, ASIC1, TYW1B, RFPL4B, RAP1GAP2, KIF7, JAG2, REXO2, RBFOX2, ALPK3, PAGE2,
PIKFYVE, ERC2, CBX7, ETV4, CT45A5, HSPA2, KBTBD11, NSMCE3, UNC5A, DLAT, MLF2, IL27RA, CTCFL, ETS1, MAFG, BRD7, LRRC75A, FAN1, YAP1, SCN2A, TNFRSF10A, TMEM158, EXT2, FMNL3, UGT8,
UBE2G2, PCBP4, SHANK3, HERPUD1, CES3, EPB41L2, PCCA, CBR1, TCEAL9, PNMA5, BMP8A, NYNRIN, AP1S2, DHRSX, GULP1, BEND3, SSX2B, VIPR1, ERO1B, SATB1, KLHL29, SLC12A4, MAGEB2, SLC5A3, DNM1L,
ACP5, MED13L, ARG2, TNFSF15, FAM171A1, SLC8B1, TNFRSF19, ARC, PLAU, SORBS1, BIN1, COLGALT1, GAGE2E, CYP4V2, ARHGEF10, ADAMTS14, ERO1A, PLCL2, HUS1, SMARCD3, GCHFR, SLC6A8, ATP2A2, EPHB6, ATL1,
CADM4, ELF5, IFNGR2, CENPV, MBD4, SRFBP1, TMEM62, DDX56, APOL6, SEPTIN5, TCIRG1, EOGT, ATP10D, TSPYL6, CNRIP1, MMP15, PEPD, PAQR5, PPTC7, HOXA5, HFE, PSMB8, CNKSR3, PLXNB2, GPR55,
TTC7A, MATCAP2, ZNF215, FERMT1, ACTA2, SPAG16, IGFBP6, KLF15, SLTM, DAPK1, TPP2, KLC3, METTL8, NAE1, CCND2, BTN3A2, B4GALNT3, CCDC88A, CDCP1, ST14, NXPE3, TRIM29, CPT1C, SLCO5A1, DSC3,
GDA, ACER2, P3H2, PIP4K2B, SERPINE2, TRIM15, PLEKHG1, CEP85L, AKIRIN1, TDRD9, PPP1R9A, RBM28, MCTP2, GAGE1, TARBP1, CSPG5, QSOX1, POLR3G, NR4A1, SYNPO, GOLGA7B, SAMD5, STIMATE, SACK1F, ATP5F1A,
CFAP92, HDAC2, SH3KBP1, PAQR3, FSTL1, ADGRE2, NPFFR1, MAPKAPK3, HYAL2, KRT5, DBT, VDR, ULBP3, SINHCAF, UXS1, TSPO, CFAP298-TCP10L, ST3GAL2, TIPE1, GAREM2, TGFB1I1, RASL10B, AHSA1, CLCN2, DR1,
FGF9, CRISPLD2, IRF7, GFOD1, DLX2, ZBTB7C, GALNT8, TBC1D4, ZNF501, CEP76, PLCE1, BMAL2, NEIL2, SLK, CHPF2, OXCT1, DHX33, EI24, ACSL4, SRC, ZNF280B, ABCC4, SLCO1B3, ING1, MXRA7,
DND1, NCEH1, PLK2, NPPC, CDC14A, RIPK4, CCNI2, LRRC8A, RNF8, HSPA12A, SDHAF3, LAMP1, CCT6A, ZDHHC11B, TUBA4A, ZNF717, STT3B, IFNLR1, PLXNA1, KANK1, PRAME, PHLDA3, WDR3, CTSF, POLRMT,
KDELR3, ACADVL, HSPA5, TNS3, MSLN, GPX1, CCN2, PHLDA1, MT2A, HOXA10, SUZ12, OXR1, COL17A1, MIURF, CLSTN3, PSMD2, AEBP1, TIMM44, S100A2, PCSK9, SLC3A2, KLHL15, F12, TM7SF3, SLC16A4,
EHD1, DAZL, KIAA0040, TBCD, VCL, PHRF1, PNMA6E, HPCAL1, FASN, KLHL42, SLC25A33, NCS1, MICALL1, ASRGL1, PIK3AP1, SEMA3G, CASS4, EMC10, PRSS21, CD36, TANGO6, MRAS, PHAF1, TDRD12, NTRK2,
MAOB, S100A6, ARHGAP42, JAG1, EIF4G2, ETS2, MON1A, SMIM29, PNPLA6, SLC43A3, ABCE1, TNFRSF10D, SH3D19, PPP3CA, ANKLE1, ZNHIT6, TSPOAP1, F3, ARL4C, CCDC134, ACSL1, FDXR, GSDMD, UAP1, SLC17A5,
CYP26B1, AREG, HIPK2, LZTR1, TRIB1, ZFTA, LMF2, RBMS2, OAF, MALT1, RNF227, GRAMD4, MAST2, GAGE12F, HAS2, EGR3, DYRK4, SIPA1, INAFM2, STAB1, ARHGAP22, YY2, COL27A1, HSD11B2, ARIH2,
PROCR, CHRFAM7A, WNT11, TMPRSS4, FCGRT, ZMYND15, POLR3A, GJB3, KCTD12, ACE, SUGCT, LENG8, PHKA1, PGF, STEAP1, SMARCC1, SERTAD2, IER5, STOX1, DCAF4L1, BTG3, FES, CES2, TNS4, VSNL1,
SOD2, PRRX1, LIPH, IL20RA, CMBL, PADI2, PKN1, FTCD, EDN1, KRT17, PHLDA2, CLSTN1, WDR72, CNN3, COL6A1, HMGA2, ADAM22, HLA-C, SOX9, PASD1, MMP12, SPATA18, BAIAP2, P4HA2, OAS3,
SLC2A1, EEPD1, FKBP6, HOXA13, AP2B1, MFAP3L, TRIP6, PNLDC1, MDH2, ARHGAP31, GPSM1, DUSP7, SOX8, TEX11, SIN3B, GLIPR1, CHPF, LAMA4, STEAP2, KYAT3, CASP2, PTK7, NSMF, POLR1F, MYCBP2,
SGCB, CSRP2, THSD1, NSRP1, GPRIN2, DOK4, IL18, FZD7, MCOLN2, PPP1R14C, MGST3, DLK1, TTYH2, FOSL1, SMARCA1, TYMS, P3H3, RNF145, ACACA, LMTK1, EFNB1, SP5, UCK2, ELAC1, JAM3,
TCF7, ABHD6, PLOD3, TUBA3C, BAZ1B, HR, GJA1, WRN, MXRA8, PTGDS, AHNAK2, IKBIP, CRAT, ESYT2, PIR, NUP43, SPAG5, KRT16, AXIN2, GSTP1, CDH15, SPRED1, KIF21B, SKIDA1, PBK,
NLRX1, NOM1, BAG2, CYFIP2, NOP2, ID2, ADAT2, ALDH2, TMEM47, DEPDC7, TOB2, LMO4, PLEKHG4, PITPNM2, C1QL4, TINAGL1, TMT1B, KDSR, LAMC3, KRR1, BUB1B-PAK6, MSX1, MTHFD2L, MAK16, CD99,
GPR153, SLC40A1, NPM3, CFAP263, STRIP2, LDLRAD3, RIN1, PPA1, FAR2, ABCD3, C1orf216, VPS41, FBLN5, SPRY2, MPZL1, MAFF, SHB, UTP20, MYO9B, CCDC187, PCDHB16, FILIP1, TNFRSF10B, APBB1, DDIT4L,
TLCD4, HABP4, NEMP1, DHRS11, SLC7A6, ZNF738, GLIS3, SLC25A45, CDC42EP1, CD55, RGPD1, S100A3, CFL2, CORO1C, SLC2A3, TGFA, H1-4, VCX3A, SRPK1, TNFRSF1B, SAMD9, RNF19B, SPON1, BMP4, TBX1,
COL7A1, MRPS6, BCR, NLRP2, CDX2, ETNK1, HOXA3, CDKN1C, TDO2, DDAH1, HRNR, HSD17B1, TNFAIP2, EGFR, GADD45B, ALDH1B1, CRLF3, POMK, NPY4R2, KLHL21, NEFH, CAPRIN2, RCN1, CIB2, UQCRC1,
DUSP9, BTN3A1, ALDH1L1, VIM, TMC8, LOXL1, ZNF608, FCGBP, SOHLH1, SERPINB9, UNC5B, RORA, ZDHHC2, HSD17B11, SLC39A14, BCL11A, GRHL3, SRXN1, NLRP1, SLC30A10, TMEM52, CBARP, ATP11A, CRELD2, L3MBTL3,
TMC5, EREG, MRPL32, HOXC10, TFCP2L1, PDE4A, MYO18A, ARHGEF4, HOXB2, NFIX, LRP5, OSBPL5, EPS8L3, AATF, NCAPD2, ABHD3, CCAR2, CHAF1A, CLU, PRICKLE1, PON2, DCBLD2, KDM7A, BSDC1, MLXIPL,
CALCB, KRT23, SAMD4A, ANXA8L1, PARP3, VWA5A, VWA2, TCP11L1, QSOX2, PLTP, USH1C, LYAR, USO1, FAM78A, STAT5A, FNIP2, DOCK9, KLK6, GPT2, EPHA2, MMP14, GFPT2, CHST11, SMAD9, NARS1,
KREMEN1, MSANTD4, ACOT7, DONSON, TMEM98, MFHAS1, HLA-B, PAQR7, CDC42EP3, C2orf72, MFN1, NXN, TRIM2, HOMER2, PLBD1, ACSL5, B4GALT3, GNE, EXTL3, IFRD2, RHEB, ASS1, ENDOD1, FZD10, EMX1,
PXYLP1, GAS6, DUSP4, SMPDL3B, B4GALT5, BAMBI, FAT1, DDX4, SDR16C5, UTP25, PPP2R5B, RGL3, NIBAN2, ACO2, INTU, CT45A1, ATP6V1B2, SEPTIN3, GPR173, RND2, EXPH5, UCHL1, RIMKLA, CHUK, TGFBR3,
SSRP1, SGK1, AGO1, TCP1, C1QL1, ITGA6, SLC7A8, ITGB8, SUN2, MYL9, COTL1, PDE12, KTN1, SLCO4A1, ABLIM1, COQ10A, MTHFD1L, SERTAD1, MX1, CEBPD, DPEP3, C1GALT1, AKAP17A, RADX, NACC2,
PAGE2B, INTS10, NT5DC3, OPLAH, EN1, CTR9, ACER3, ZYX, SLC16A1, TMEM181, WFS1, PCSK7, RGS14, SPINT1, TMC6, PRKAG2, EPOP, PRSS22, KLK8, TSPAN2, ZDHHC8, DDN, GRK5, LGR5, DHX37,
BRME1, UBR1, NABP1, KDM5C, C15orf62, CTSV, ZNF589, XAGE1A, COL9A3, RPTN, AMN, ITPRIPL2, PTGR1, LRFN4, ZFP36L1, ABCC1, PPP1R18, BHLHA15, SSX3, TIGAR, PGM1, SCML1, TMCC2, THOP1, CRACR2B,
ZBED1, DNAJA4, PLCB2, PLEKHA8, TSPEAR, BTC, SPRY4, ATP5F1B, CLDND1, ITPRIP, DHX30, QARS1, APBA1, SLC25A4, FANCA, DOT1L, FOXJ1, BBX, ZIC5, TP53I3, INPP4A, RRP1B, MGAT5, ALKBH8, DTX4,
ADGRL1, TCEAL8, TMEM80, ORC6, TSC22D1, IQCJ-SCHIP1, XKRX, SPTBN5, SCARA3, RTKN, KCNC4, PDLIM2, EPHX2, PNMA2, NOL6, RDH10, TSKU, AK1, SUN1, TTC39C, SEC14L2, TUBA3E, TDRD6, SEH1L, CEMIP,
NES, FBXW10B, RIOK1, MLEC, GIT1, CORIN, AEN, APEH, SLC38A5, IL17RD, TUBB2A, GSAP, DNAJC3, RRP12, ANO1, CNTLN, HNF4G, CACTIN, BHLHE40, RETSAT, RAPGEF5, CLPB, TXLNA, GNPDA2, AIFM2,
LAMB3, ADAM19, WNK2, APOBEC3C, KATNB1, AASS, CD9, FRMD8, C3orf18, APLF, SEPTIN11, MDFI, UNC119B, EMP1, RHOXF2B, IGF2BP3, FBXO2, SMOX, CCNE1, ITGBL1, SFXN3, YEATS2, BIVM-ERCC5, OSBPL3, RBBP8,
CPNE7, FGF22, CDC25A, CD226, ATP2B4, GCNA, GLCE, KLF3, KLK5, OAT, PRR5, ZIC2, APBA2, TTC38, BCL11B, RPS6KA4, MT1E, TRAF3, WNT16, ZNF121, HPSE, CPNE2, MAP1B, HSP90AA1, TLR3,
REEP2, LRP8, NUP98, TDRD1, CCND1, SMIM3, SMAD3, SIM2, MOB3B, CAPN2, SOAT1, KDM4B, CALD1, CDIP1, MAGEA8, FAM43A, STK17A, ATF6, XYLT1, TMX3, KLK10, SMURF2, DPY19L1, FNTA, ZNF750,
PPM1F, NCR3LG1, HOXA7, ASPG, ZMAT3, DENND2B, RHBDF2, SLC38A1, MYO10, FAM135A, SLC1A5, SOX13, TRPV1, NRARP, CALU, ABCF2, TRNP1, MBOAT2, FGD1, MAPK12, GALNT11, KAT2A, TSPAN8, LEMD1, SEC14L3,
NIPSNAP2, DOCK5, FAHD2B, WLS, CSF1, STK31, HOXB6, SYT13, CD320, ENTREP2, MYO1E, GPR35, GPR161, SLIT3, CLDN1, ISYNA1, CNTNAP2, IRAK2, DGKA, ATP1A3, ZNF655, PLCXD1, FGF3, RNF157, HMGA1,
SNTB1, CAMK1, SRSF8, ID3, EML5, ETV5, TTL, LRIG1, COASY, NOTUM, S100A4, GJA3, ID1, CRYBG2, PCSK5, RCN3, GDPD5, CCAR1, ZC3H11B, SMAD7, MAP7D2, ARHGAP23, IPO5, ALDH1A3, PDIA2,
ZNF367, GTSF1, SLC52A3, SLMAP, PTCHD4, ITM2C, SLC25A37, ARID5A, LIMA1, FLVCR1, LRRC61, NPR2, MINDY2, RCBTB1, C1RL, GLB1L2, PRG2, CSNK1G2, PTCD3, FASTKD4, ASPHD1, DDX52, HOXA9, HOXB5, EHF,
KBTBD8, CD59, LGMN, TUBB3, CCDC34, RNF128, NEK9, EVA1C, PRSS12, KLHL18, ITPKA, KHSRP, FXYD5, RASAL2, SPATA13, AFAP1L2, MYRF, SLC4A11, SHF, LETM1, VCX, NMU, PARP10, NFXL1, SEPTIN6,
DPP9, SPTB, LGALS3BP, BRDT, ST6GALNAC4, PAGE5, HOXA11, B3GALT5, CAB39, PARP14, WDR82, NEK2, TANC1, VSIR, ZNF827, ZBTB18, HSD17B12, IER3, ERRFI1, PIWIL2, ONECUT3, MALL, GHDC, C1R, H1-6,
SNPH, FYN, CBFB, MYBBP1A, CNN2, PRDM1, MOGAT3, DENND5B, RAD54L2, PRKX, PSMD13, LAMC2, DHRS2, ITGA5, DPEP1, ADGRA2, FBLN2, DUSP5, NEURL1B, EFNB2, G3BP2, RCOR2, PRKG2, IPO7, TOMM40L,
PDE4D, KCNE3, EMC1, KIFC3, CEP170B, C6orf15, ANXA4, SHROOM3, SORL1, KCNQ1, TFDP1, NUP50, MAP4K2, SLC18B1, PANX1, TRIP10, ACO1, ADAP1, NISCH, ENG, LAMP3, ALS2CL, MAPK13, KLF5, CRYBG3,
RAB11FIP5, TIMP2, MAP3K14, LRWD1, AKAP12, SGTA, H4C15, PLOD1, HYAL3, CILP2, HNF1A, NAB1, TIMM13, ANXA1, BCL2L1, MAPRE3, CCDC82, ADA, PTGER2, POLD2, CXADR, TCF20, SACK1G, ADGRB2, LZTS3,
PGGHG, HSPG2, PEG10, UPP1, PRTFDC1, OSBPL6, REXO1, NTSR1, ASCC3, MYO5B, ITGA2, CT45A10, LIF, DPF2, KRT6A, SGPP2, SH3RF2, ULBP2, GABARAPL1, ENGASE, FUT4, DFFB, BCAR1, PDLIM4, SLC35D1,
ILDR2, FABP5, TOLLIP, TNFSF9, SLC44A5, NSUN2, MORC4, DCUN1D3, CARS2, ABTB3, CYCS, TEX13C, UBA1, ZDHHC3, LGALS8, KLF4, SERPINB1, TRAF3IP2, PDE4B, AOPEP, BBS7, FAM131B, IGF2BP2, NANOS3, TUT4,
INPP1, IFFO2, KRT81, SYT8, TGFBR2, PMAIP1, PAGE1, FHL2, TFR2, ALPL, H1-1, CCNB3, PSPH, LTV1, MLKL, SNX9, EGR1, DISP2, SMCHD1, PDIA3, GLS2, POGLUT3, COL4A2, CHORDC1, SHROOM1,
VILL, HOXB13, SIRAL1, POLH, C1orf116, PHETA2, LARS2, NR2F1, STXBP6, NDRG4, VDAC3, PSMD3, TRABD, KCNJ4, LIMK1, PRNP, DPP4, TEX13D, HSPA4L, MELTF, LMNB2, CKB, ACTN4, F2RL1, TMED4,
TOR4A, CRACD, AP3D1, PALD1, TFCP2, KIF1B, RGS16, RUNX2, MAEL, FLNC, PPAN-P2RY11, TRIM16, MAML2, DDX17, SLC25A12, TKTL1, ACTR3B, ADCY7, CAV1, PLEKHG6, TWNK, FAM241B, SORBS2, PCDHB11, NFE2L3
